Gene set: CRCGN015_MCF10A.TP53.M_24H:P24
Species: Homo sapiens
Database: Harmonizome dataset Carcinogenome Chemical Perturbation Carcinogenicity Signatures
Description: dibenzo[a,h]pyrene 11.16 um perturbation at 24 h in MCF10A.TP53.M (Carcinogenome)
Set type: small molecule perturbation
Association: gene-small molecule perturbation associations by differential expression of gene following small molecule perturbation
Measurement: gene expression by L1000 assay

Increased expression (190):
KIF5C, C2CD2, GADD45A, MAMLD1, METRN, CAPN1, USP7, ARID5B, COMP, VAV3, ALAS1, CPSF4, PTK2B, CCDC106, STIMATE, GHR, MUC16, GARRE1, MUC1, SMIM40, CD2AP, HTRA1, MPC2, TRAPPC6A, CYP4B1,
APH1A, IGHMBP2, SLC1A3, CTSD, SGMS1, SLC61A1, ATP6V1B1, SLC39A7, C5, SRD5A2, NOSIP, PHF13, CFAP69, SCGB2A1, ARL4C, PDLIM1, MNS1, GTF2H4, DENND2D, STAG3, AREL1, TTC12, RTN1, PTGER2, LEFTY1,
LILRB5, PLCH2, RAI2, RESF1, FGFR4, PDCD1, NELL2, ZNF813, ADORA2A, IGFBP2, MEST, NAXD, PSENEN, TIPARP, TNFRSF21, EMC10, OSGIN1, OTUB1, ZNF613, UBE2L6, DEF8, GCHFR, EML3, LRRC49, HNRNPC,
ZBTB3, TRIM13, ICAM1, DOCK4, STMN4, STX4, LYN, ZBTB39, ECM2, TNFRSF6B, SOX2, AEBP1, CLXN, EPS8L1, RAG1, GHSR, ZKSCAN4, ANTKMT, BTBD2, OGN, MARCHF2, DYRK3, ZNF205, LZTS3, ZNF350,
THSD7A, AHNAK2, CHD9NB, TERT, ADGRB2, VTCN1, POMK, RIMS1, DCAF15, EMILIN2, MAPK10, STMN2, ABCF1, PIK3R5, IL1R1, LRFN3, GTF2F1, MMP2, CFAP45, CASP6, GFI1B, GPR63, PLA2G4A, PALM, CTBP2,
PLAAT2, DRC8, IFNAR1, DRC3, GAS6, TRIM39-RPP21, AMH, SSTR3, ASRGL1, DNAI1, PARD6A, LOXL1, FAM107A, CMKLR1, TPRA1, TES, FILIP1L, CACNA1B, PCDHGA11, IFT54, TNNT1, CFHR5, CSNK2B, FGF7, EPHA3,
NPR1, VPS39, SEMA6B, PKD2L1, NTSR1, LRRK1, EMP2, PID1, KLF13, OPRD1, CLIP2, MFHAS1, ZC3H3, RPS6KA4, ATRNL1, CDCP1, SOCS2, PIK3CA, ANKH, FCHO1, ZNF787, SOX17, TPD52L2, EFEMP1, CLCN2,
DPP4, ZNF423, KLC3, SPON1, TEX14, ANXA1, ZSCAN9, PEX11A, RAB11FIP2, NLGN4X, FKBPL, KCNK10, TWSG1, HOOK1, FRMD4A

Decreased expression (91):
CDKN1B COG4 TCTA JMJD6 TOPBP1 DNAJA3 COTL1 LOC112694756 TIMM17B CD320 EZH2 PPM1D MRPS33 PRKAR1A CORO1A VEGFC NEK7 TARBP1 RGS2 LAGE3 PRPSAP1 PSMG1 MXRA7 LDHD PAM16
PPP2R3C ARFIP2 KIF14 BCAS3 POLR3D MUL1 HACD1 PEF1 PGM1 BATF SLC35H1 ATP5PD MSL2 TMPRSS11D UQCC1 HELZ INTS3 SMCO4 DECR1 DDX5 CBR3 GALE CASC3 RPA3 CSK
LGALS3BP XPO6 AURKA FASTKD5 SUPV3L1 MIA DIABLO IARS2 EIF4EBP3 IBTK CHPT1 ACY1 NFIL3 MPHOSPH8 ZDHHC18 ZBTB11 TM9SF3 TOMM34 LRRC20 HLA-A SECISBP2 ARMCX3 TSKU SPINK2 ABCA5
DARS1 LOC128125814 UBE3C PPARGC1A ILK ROPN1B OXCT1 PHKB PHB1 STAT3 TAC4 PSME1 FBXL4 CASKIN2 PRRX2 RNF114
